Er Muc1 Kidney Brd4780 GSE129942 1
Homo sapiens, Enrichr library RNAseq Automatic GEO Signatures Human

Study: GSE129942
Set type: genes differentially expressed between conditions of a GEO RNA-seq study

Up-regulated or higher (250):
AKAP17A, ALDH1L2, ALG5, ANXA1, AP3D1, ARCN1, AREG, ARF4, ARFGAP3, ARL1, ARMCX3, ATF3, ATG13, ATP2A2, ATP8B2, BTG1, CACNB1, CADPS2, CALR, CANX, CCDC149, CCDC163, CCPG1, CDC42EP3, CDK2AP2,
CFAP36, CKAP4, CLCN3, CLPTM1L, CMKLR2, COG3, COPA, COPB1, COPB2, COPG1, CREB3L2, CRELD1, CRELD2, CTH, CYB561, DDIT3, DDR2, DERL1, DERL2, DERL3, DIRAS3, DNAJB11, DNAJB9, DNAJC10, DNAJC12,
DNAJC3, EDEM1, EIF2A, EIF2AK3, EML2, ENTPD7, ERAP1, EREG, ERLEC1, ERO1B, ERP44, FAM114A1, FICD, FKBP11, FKBP14, FKBP2, FNDC3A, FNDC3B, GADD45A, GALK2, GFPT1, GHITM, GMPPA, GMPPB, GNL3,
GOLGA2, GOLGA3, GOLGA5, GTPBP2, HDLBP, HERPUD1, HID1, HKDC1, HM13, HMGCR, HSD17B4, HSD17B7, HSD17B7P2, HSP90B1, HSPA13, HSPA5, HSPD1, HYOU1, IBTK, IDH1, IDI1, IFI16, IFIT1, IFIT2, IFIT3,
IL1A, IL20RB, IL21R, KDELR2, KLHDC7B, LARP1B, LARP6, LCN2, LMAN1, LOX, LRRC59, LURAP1L, LYSMD3, LZTFL1, MAGT1, MAN1A2, MANF, MAP2, MAP2K6, MAPK6, MCFD2, MIA2, MIA3, MIS12, MLEC,
MOCOS, MON1B, MORF4L2, MSTO1, MSTO2P, MTDH, MTFR1, MTMR4, MYDGF, NANS, NFE2L1, NIBAN1, NOMO2, NSDHL, NUCB2, NUS1, OAS1, OS9, OSBP, OSCAR, OSTC, P4HB, PDIA3, PDIA4, PDIA6,
PGM3, PLPP5, PMM2, PPIB, PPP1R15A, PRKAB2, PRKCE, PRKCZ, PTX3, PYCR1, RAB1A, RAB5B, RHOQ, RPN1, RSAD2, RTP4, SAMD9, SARAF, SDF2L1, SEC11C, SEC13, SEC23B, SEC24A, SEC24D, SEC31A,
SEC61A1, SEC61B, SEC61G, SEC63, SEL1L, SELENOK, SELENOS, SEPTIN5, SERP1, SETX, SGK3, SGTB, SHC1, SHCBP1, SIL1, SLC16A1, SLC2A10, SLC31A1, SLC33A1, SLC35B1, SLC39A14, SLC39A7, SLC50A1, SLC6A9, SLFN11,
SLFN5, SMIM14, SND1, SPCS2, SPCS3, SRPRA, SSR1, SSR2, SSR3, STARD4, STEAP3, STT3A, STT3B, SURF4, SYVN1, TBL2, TES, THEMIS2, TIMM17A, TMED10, TMED2, TMED7, TMED7-TICAM2, TMED9, TMEM125,
TMEM214, TMEM39A, TMEM41B, TMEM50B, TNFRSF10B, TRAM1, TRIM25, TRIM5, TSPYL2, TTC3, TULP3, TVP23C-CDRT4, TXNDC11, TXNDC15, TXNDC5, UBE2J1, UBE2L6, UFM1, UGDH, UGGT1, USO1, USP16, WARS1, WIPI1, XBP1

Down-regulated or lower (250):
AC004381.6, ACACB, ACO1, ADGRB2, ADORA1, AJAP1, AKAP1, ALAD, ALDH1A3, ALDH3A2, ALG6, ANAPC7, ANK1, ANXA8, APBA1, ARHGEF26, AS3MT, ASF1B, BDH2, BMF, BNC2, C1orf35, CA12, CAPN5, CASP6,
CCN3, CCNE2, CD34, CD44, CDCA7, CDH2, CDH5, CDH6, CDKN1C, CENPM, CEP68, CERS1, CGN, CGNL1, CHAC2, CHAF1B, CHRNA5, CHST2, CHST9, COCH, COLGALT1, CP, CPNE2, CRACD, CRIP1,
CTPS1, CTSB, CXCL14, DCTPP1, DEPDC7, DHFR, DHRS13, DMD, DNA2, DONSON, DZIP1, E2F2, E2F8, EDN1, EFNB2, EFNB3, EHMT2, EPHA4, EPHB2, ERMP1, ERVMER34-1, F2R, FAM111B, FAM171A2, FAM20A,
FANCA, FANCE, FGFR2, FHOD1, FHOD3, FKBP5, FN3KRP, FOXRED2, GAD1, GALNT10, GALNT12, GALNT14, GDPD5, GINS2, GJB2, GPRC5B, GPRIN1, GREM1, HAS3, HEMK2, HLA-DMB, HMCES, HMGN3, HPRT1, HS6ST1,
HSD3B7, HSPA4L, HTRA1, ICMT, IGFBP4, IL17RB, IL27RA, ILDR2, IQSEC1, IRS1, ISOC1, ITGB4, KANK2, KCNH1, KHK, KITLG, KLHL13, KLHL23, KLRG2, LAMB1, LGI2, LGR5, LRRC20, LYPD1, MACROH2A2,
MARCKSL1, MAST2, MCAM, MCC, MCM4, MEST, MEX3A, MGAT4B, MGAT5B, MMP24, MOB3B, MPP2, MTSS1, MTSS2, MXRA5, MYB, MYBL2, MYEOV, NAA40, NBEAL2, NCKIPSD, NEK6, NETO2, NEU3, NEXN,
NSMF, NUAK1, NUDT17, OGDHL, OLFML2B, ORC1, PAQR4, PASK, PDE1A, PEAR1, PELI3, PHLDB1, PIANP, PKIA, PLCD3, PLCG1, PLEKHA7, PLEKHD1, PLEKHG2, PMP22, PPM1L, PRIM1, PRXL2B, PTGIS, RAB15,
RAD23A, RBM14, RCC1, RDH10, RESF1, RFLNA, RFTN1, RGS4, RHOBTB2, RP1-152L7.5, SCARA3, SCG2, SCN1B, SDC1, SELP, SEMA3F, SEMA6C, SERPINE1, SFRP2, SFXN5, SGK1, SIGMAR1, SLC16A14, SLC29A1, SLC34A2,
SLC37A4, SLC44A2, SLC8A1, SLCO2A1, SNN, SOX4, SPC24, SSBP3, ST3GAL4, ST8SIA2, STK32B, STMN3, STOX1, STRIP2, SURF2, TCF7, TCIM, TGM2, THEM6, TICAM2, TIMP2, TMEM106C, TMEM14A, TMEM200A, TMEM44,
TMOD1, TNFAIP2, TNFAIP8, TRAK1, TRIM45, TSPAN9, TSPYL4, TTLL12, TUNAR, TYMS, TYRO3, TYSND1, UHRF1, ULK3, UNC119, VASH2, VAT1, VEGFC, VOPP1, WSCD1, YWHAH, ZDHHC23, ZFYVE19, ZNF589, ZWINT
